CPC006 A549 6H-tgx-115-160.0
Homo sapiens, Enrichr library LINCS L1000 Chem Pert

Set type: genes differentially expressed after treatment with a drug or compound
Resource: https://clue.io/

Up-regulated or higher (52):
- ATXN2L (ataxin 2 like)
- CHRNG (cholinergic receptor nicotinic gamma subunit)
- AKAP13 (A-kinase anchoring protein 13)
- GNAI3 (G protein subunit alpha i3)
- H2BC8 (H2B clustered histone 8)
- ARHGAP25 (Rho GTPase activating protein 25)
- NUDT7 (nudix hydrolase 7)
- ZNF821 (zinc finger protein 821)
- TAF1D (TATA-box binding protein associated factor, RNA polymerase I subunit D)
- SLC5A6 (solute carrier family 5 member 6)
- C2CD2L (C2CD2 like)
- BIRC2 (baculoviral IAP repeat containing 2)
- TRIM13 (tripartite motif containing 13)
- OXA1L (OXA1L mitochondrial inner membrane insertase)
- HDAC6 (histone deacetylase 6)
- DICER1 (dicer 1, ribonuclease III)
- C11orf71 (chromosome 11 open reading frame 71)
- LEPR (leptin receptor)
- CWC25 (CWC25 spliceosome associated protein)
- ATF2 (activating transcription factor 2)
- CEP72 (centrosomal protein 72)
- ETHE1 (ETHE1 persulfide dioxygenase)
- ESM1 (endothelial cell specific molecule 1)
- DHRS12 (dehydrogenase/reductase 12)
- CASC3 (CASC3 exon junction complex subunit)
- CAV2 (caveolin 2)
- HNF4A (hepatocyte nuclear factor 4 alpha)
- RAB3GAP2 (RAB3 GTPase activating non-catalytic protein subunit 2)
- EPHA3 (EPH receptor A3)
- CD33 (CD33 molecule)
- ADM (adrenomedullin)
- PRCP (prolylcarboxypeptidase)
- NOS3 (nitric oxide synthase 3)
- ATP2C1 (ATPase secretory pathway Ca2+ transporting 1)
- GFAP (glial fibrillary acidic protein)
- MISP (mitotic spindle positioning)
- NOSIP (nitric oxide synthase interacting protein)
- ARHGEF6 (Rac/Cdc42 guanine nucleotide exchange factor 6)
- PKP3 (plakophilin 3)
- BHLHE40 (basic helix-loop-helix family member e40)
- GTF2H3 (general transcription factor IIH subunit 3)
- DLGAP2 (DLG associated protein 2)
- CTBP2 (C-terminal binding protein 2)
- MAPK1IP1L (mitogen-activated protein kinase 1 interacting protein 1 like)
- C10orf95 (chromosome 10 open reading frame 95)
- CAPN10 (calpain 10)
- CLCNKB (chloride voltage-gated channel Kb)
- ANXA2P2 (annexin A2 pseudogene 2)
- ALG12 (ALG12 alpha-1,6-mannosyltransferase)
- CHCHD7 (coiled-coil-helix-coiled-coil-helix domain containing 7)
- CA4 (carbonic anhydrase 4)
- CEP76 (centrosomal protein 76)

Down-regulated or lower (54):
- ARHGAP28 (Rho GTPase activating protein 28)
- HADHA (hydroxyacyl-CoA dehydrogenase trifunctional multienzyme complex subunit alpha)
- EED (embryonic ectoderm development)
- LINC01565 (long independently transcribed non-coding RNA 1565)
- NALF2 (NALCN channel auxiliary factor 2)
- MELK (maternal embryonic leucine zipper kinase)
- CNNM3 (cyclin and CBS domain divalent metal cation transport mediator 3)
- IL16 (interleukin 16)
- ABHD2 (abhydrolase domain containing 2, acylglycerol lipase)
- CD58 (CD58 molecule)
- ARMC9 (armadillo repeat containing 9)
- SESN1 (sestrin 1)
- CPD (carboxypeptidase D)
- MBNL1 (muscleblind like splicing regulator 1)
- EIF4A1 (eukaryotic translation initiation factor 4A1)
- EPS8 (EGFR pathway substrate 8, signaling adaptor)
- CCND3 (cyclin D3)
- CSGALNACT2 (chondroitin sulfate N-acetylgalactosaminyltransferase 2)
- TMEM267 (transmembrane protein 267)
- ETF1 (eukaryotic translation termination factor 1)
- CD320 (CD320 molecule)
- DPP6 (dipeptidyl peptidase like 6)
- COL6A1 (collagen type VI alpha 1 chain)
- FKBP4 (FKBP prolyl isomerase 4)
- EMILIN1 (elastin microfibril interfacer 1)
- ATP6V1D (ATPase H+ transporting V1 subunit D)
- ELAVL4 (ELAV like RNA binding protein 4)
- TCEA2 (transcription elongation factor A2)
- BSPRY (B-box and SPRY domain containing)
- C14orf93 (chromosome 14 open reading frame 93)
- LIPA (lipase A, lysosomal acid type)
- AMZ2 (archaelysin family metallopeptidase 2)
- HSPH1 (heat shock protein family H (Hsp110) member 1)
- HSP90AB1 (heat shock protein 90 alpha family class B member 1)
- KLHL21 (kelch like family member 21)
- GGTLC2 (gamma-glutamyltransferase light chain 2)
- XBP1 (X-box binding protein 1)
- IDH2 (isocitrate dehydrogenase (NADP(+)) 2)
- AQP1 (aquaporin 1 (Colton blood group))
- HUS1 (HUS1 checkpoint clamp component)
- ZNF586 (zinc finger protein 586)
- CDC23 (cell division cycle 23)
- CREBBP (CREB binding lysine acetyltransferase)
- DYNLL1 (dynein light chain LC8-type 1)
- CRYZL1 (crystallin zeta like 1)
- CA12 (carbonic anhydrase 12)
- CCL18 (C-C motif chemokine ligand 18)
- ARL1 (ARF like GTPase 1)
- HS3ST1 (heparan sulfate-glucosamine 3-sulfotransferase 1)
- PMP22 (peripheral myelin protein 22)
- NPBWR2 (neuropeptides B and W receptor 2)
- GOLGA2 (golgin A2)
- DCTN5 (dynactin subunit 5)
- NREP (neuronal regeneration related protein)
